Organism: Homo sapiens
Source: Enrichr library LINCS L1000 Chem Pert
Set type: genes differentially expressed after treatment with a drug or compound
Resource: https://clue.io/

Up-regulated or higher (61):
- A2M (alpha-2-macroglobulin)
- AIM2 (absent in melanoma 2)
- ALDH3A2 (aldehyde dehydrogenase 3 family member A2)
- APOD (apolipoprotein D)
- ATP11B (ATPase phospholipid transporting 11B (putative))
- ATP1B1 (ATPase Na+/K+ transporting subunit beta 1)
- ATP6V0E2 (ATPase H+ transporting V0 subunit e2)
- B4GALT5 (beta-1,4-galactosyltransferase 5)
- BCL6 (BCL6 transcription repressor)
- CCL5 (C-C motif chemokine ligand 5)
- CDC42EP3 (CDC42 effector protein 3)
- CEACAM1 (CEA cell adhesion molecule 1)
- CEACAM6 (CEA cell adhesion molecule 6)
- CLEC2B (C-type lectin domain family 2 member B)
- CST7 (cystatin F)
- CXCL10 (C-X-C motif chemokine ligand 10)
- CXCL13 (C-X-C motif chemokine ligand 13)
- DAB2 (DAB adaptor protein 2)
- DDX3Y (DEAD-box helicase 3 Y-linked)
- EIF1AY (eukaryotic translation initiation factor 1A Y-linked)
- H2BC12 (H2B clustered histone 12)
- HPGD (15-hydroxyprostaglandin dehydrogenase)
- IGHM (immunoglobulin heavy constant mu)
- IL1RN (interleukin 1 receptor antagonist)
- KDM5D (lysine demethylase 5D)
- KRT13 (keratin 13)
- KRT17 (keratin 17)
- KRT23 (keratin 23)
- KRT4 (keratin 4)
- KRT6A (keratin 6A)
- LAT2 (linker for activation of T cells family member 2)
- LGALS8 (galectin 8)
- LPCAT1 (lysophosphatidylcholine acyltransferase 1)
- MMP9 (matrix metallopeptidase 9)
- MTA1 (metastasis associated 1)
- MX2 (MX dynamin like GTPase 2)
- NIBAN1 (niban apoptosis regulator 1)
- NKX3-1 (NK3 homeobox 1)
- PDCD6 (programmed cell death 6)
- PGM1 (phosphoglucomutase 1)
- PHLDA1 (pleckstrin homology like domain family A member 1)
- PI3 (peptidase inhibitor 3)
- PMAIP1 (phorbol-12-myristate-13-acetate-induced protein 1)
- PRF1 (perforin 1)
- PSMD3 (proteasome 26S subunit, non-ATPase 3)
- RGS2 (regulator of G protein signaling 2)
- RHOA (ras homolog family member A)
- RPS4Y1 (ribosomal protein S4 Y-linked 1)
- S100A7 (S100 calcium binding protein A7)
- S100A8 (S100 calcium binding protein A8)
- S100A9 (S100 calcium binding protein A9)
- SERPINB13 (serpin family B member 13)
- SERPINB3 (serpin family B member 3)
- SLC1A3 (solute carrier family 1 member 3)
- SPATS2L (spermatogenesis associated serine rich 2 like)
- SPINK2 (serine peptidase inhibitor Kazal type 2)
- SPRR1B (small proline rich protein 1B)
- TIAM1 (TIAM Rac1 associated GEF 1)
- TIMM22 (translocase of inner mitochondrial membrane 22)
- TSKU (tsukushi, small leucine rich proteoglycan)
- VSNL1 (visinin like 1)

Down-regulated or lower (58):
ADD3, AHNAK, ALDOB, C6orf62, CA2, CCNE2, CCNH, CD1E, CHAC1, CHMP6, CLC, CPS1, DCPH1, DHRS2, DIPK1A, FGFR2, FN1, G3BP1, GLIPR1, GRAMD1C, HAL, HAT1, HEPH, HSPA1A, ID3,
IL1R1, KCNK1, LXN, MACIR, MPO, MT1F, NDN, NET1, NFIB, OGT, PDCD4, PDGFC, PLLP, POLR1C, PPOX, PRKCI, PSD3, PSENEN, RBKS, RPL27A, RPL37A, RPL38, RPS11, SCGB2A1, SEC22B,
SLC38A2, SLC39A4, SPINK1, SRSF7, TSPYL5, TYRP1, VCAN, VIM

Gene list: LJP007 MCF7 24H-idelalisib-3.33
